Genes Up-Regulated In Astrocytes Of R6/2 Vs WT PMID32681824
Mus musculus, Enrichr library HDSigDB Mouse 2021

Study: PMID:32681824
Set type: gene signatures collected for Huntington's disease research
Resource: https://www.hdinhd.org/

Genes (33):
- Asic2 (acid-sensing ion channel 2)
- Adgrb3 (adhesion G protein-coupled receptor B3)
- Magi2 (membrane associated guanylate kinase, WW and PDZ domain containing 2)
- Lrp1b (low density lipoprotein-related protein 1B)
- Robo1 (roundabout guidance receptor 1)
- Tra2a (transformer 2 alpha)
- Il1rapl1 (interleukin 1 receptor accessory protein-like 1)
- Ptprd (protein tyrosine phosphatase receptor type D)
- Nlgn1 (neuroligin 1)
- Fgf12 (fibroblast growth factor 12)
- Erbb4 (erb-b2 receptor tyrosine kinase 4)
- Kcnip4 (Kv channel interacting protein 4)
- Zfhx3 (zinc finger homeobox 3)
- Ttr (transthyretin)
- Cdh19 (cadherin 19, type 2)
- Gphn (gephyrin)
- Rtn1 (reticulon 1)
- Nckap5 (NCK-associated protein 5)
- Hspa8 (heat shock protein family A (Hsp70) member 8)
- Camk2d (calcium/calmodulin-dependent protein kinase II, delta)
- Lrmda (leucine rich melanocyte differentiation associated)
- Robo2 (roundabout guidance receptor 2)
- Dlg2 (discs large MAGUK scaffold protein 2)
- Sgcd (sarcoglycan, delta (dystrophin-associated glycoprotein))
- Hdac9 (histone deacetylase 9)
- Tenm2 (teneurin transmembrane protein 2)
- Sgcz (sarcoglycan zeta)
- Nrxn3 (neurexin III)
- Csmd1 (CUB and Sushi multiple domains 1)
- Phf21a (PHD finger protein 21A)
- Ctnna2 (catenin alpha 2)
- Sorbs1 (sorbin and SH3 domain containing 1)
- Fgf14 (fibroblast growth factor 14)
